Organism: Homo sapiens
Source: Enrichr library LINCS L1000 Chem Pert
Set type: genes differentially expressed after treatment with a drug or compound
Resource: https://clue.io/

Up-regulated or higher (98):
WDR59, RETSAT, LMX1B, OAS2, ERBIN, CD164, CACNA1I, LILRA2, MPP3, PTMA, NUP214, AKT1, PPIA, NPAS2, SIRT3, BBIP1, CLOCK, MRPL24, TMEM106C, ATP8A2, PRDM2, KLHL20, ITGB4, ITCH, NOX5,
APOA1, OLFML2B, AK2, LOX, KIF15, ASS1, HNRNPH2, OSM, ANXA2P2, MIS18A, TM4SF1, NRXN3, RAB3GAP2, TAF6, ADRA1A, ITGA2B, ARSD, TGFBR2, HSPG2, FAM234B, NRP1, RNF19B, KCNA10, PPFIBP2, ARHGAP22,
CLCNKB, ANAPC5, ABHD2, ADCY9, IBTK, PSD4, VAMP4, ZNF493, KIR3DL1, ZNF132, PUS7L, TPI1, IL16, NOX4, KCNA2, IPO7, LOC145678, COCH, GYG2, ARHGAP19, USP7, NR4A2, CDH4, NSUN6, TGM2,
KCNJ3, CDKN2D, ITPR1, HUNK, ADCK2, ANXA2P1, OPRM1, HUS1, CD163, TAOK2, WWC2, PLXNB2, IL6ST, NPAS1, CTRB2, CALU, NFE2L1, KCNQ2, YRDC, HCRTR2, KRIT1, KLK13, GLO1

Down-regulated or lower (119):
ACAT1 ACO1 ADH5 AMDHD2 AMPD3 APOE ARHGAP28 ASAP3 ASGR1 ASPH ASPHD1 AUP1 AURKA BABAM2 BAD BCAT2 BCR BFAR BMP3 BSPRY BUB1 C11orf71 C14orf93 C1GALT1 CA12
CA14 CA4 CADM4 CALML4 CALML5 CASP6 CAV1 CBFB CBX8 CCT8 CD33 CDC25B CDK14 CENPC CHMP6 CNOT4 CNTLN CRB1 CTNND1 CYLD CYP4A11 DDX19A DENR DNAH3 DNAJC1
DPYD EIF4A1 ELAVL4 EML3 ENGASE ETFA EXOSC2 FAM53C FBN1 FBXO11 FDFT1 FHL2 FKBPL FOXG1 GLI2 GPR65 GRB10 GYS1 GZMB HAND2 HDAC6 HEG1 HESX1 HFE HIKESHI
HSD17B11 HTR3B IARS2 ICAM3 JADE2 KAT6A KLHL21 MAMLD1 METRN MUC1 NGRN NOP14-AS1 NOTCH1 NPRL2 NUS1P3 PARP1 PAX8 PHGDH PLS1 PRCP PSMD2 PTK2B PXDC1 RAC2 RAI14
RECK REEP4 RNF34 RNH1 SCP2 SH3BP5 SLC25A16 SMC1A SMNDC1 SORBS3 STAT3 TBP TRMO UFM1 USP14 ZNF586 ZNF821 ZNF83 ZNF862

Gene list: CPC014 ASC 24H-BRD-U51951544-10.0
